Gene list: RAPGEF6
Species: Homo sapiens
Database: Harmonizome dataset LINCS L1000 CMAP CRISPR Knockout Consensus Signatures
Description: Rap guanine nucleotide exchange factor (GEF) 6.  (NCBI Entrez Gene Database, 51735)
Link: https://ncbi.nlm.nih.gov/gene/51735
Set type: gene perturbation
Association: gene-gene associations by differential expression of gene A following perturbation of gene B
Measurement: gene expression by L1000 assay

Increased expression (248):
PAN2 CFD FIS1 LGR5 ZBTB18 AGR2 REG1A SCD OLFM4 MMP1 COQ8A MYH11 SYNM SPINK1 REG3A ADIRF DES TGM2 ID1 RIN2 PLCB1 GPX2 MCM7 SEMA3C RAMP1
SNRNP70 PLN SKIC2 DPYSL2 FAM13A MAOA PTP4A3 GATA2 MAGEA3 CD320 CDK5RAP3 FBLN1 WDR6 AMIGO2 TBX3 MSANTD2 AEBP1 COL6A2 ARGLU1 LTBP2 FASN FBP1 TARDBP TXLNA PLXNB2
PFKL DNMT1 KRT19 PDE10A INSIG1 PNISR NACC2 RGS5 DDAH1 GREM1 PRKCA SLC16A5 MDK GRK5 PDIA4 HOXC6 ITPR3 KIAA0930 PLCB3 TFF3 EML3 PPARG LUC7L3 COL16A1 MMP3
ARID1A STEAP3 TNS3 TBCD IRS2 CRISPLD2 ZBTB20 GNA11 IMPDH1 XIC AGRN GNG11 PDGFRA PRRC2A ZCCHC14 MICALL2 NLGN4X CCDC92 LAMA5 ZFC3H1 UCP2 STC1 TNFAIP2 TPSAB1 ACADVL
CDC25B CASP10 ZFPM2 INTS1 MGP DEFA5 TBC1D16 PTN SMAD7 LPCAT1 SKP2 IRS1 GOLGA8A ZNF423 TFF1 CAV1 CDC42EP3 HNRNPA2B1 PLAAT3 C2CD5 TPM2 ZMIZ1 CPSF1 INPP5A TRRAP
CSGALNACT1 HMGN3 INSR FADS1 TSPAN8 PLXNA1 MAZ ATP2A2 BHLHE41 TAGLN COL14A1 TBL1X DGKD KANK2 ABCC3 ALOX5 TCF20 MPRIP SOX13 COL6A1 OSR2 G0S2 DKFZP586I1420 REG1B UPF3A
NBL1 LMNB2 LOC105375355 FABP6 PILRB EFHD2 PRKDC PIEZO1 PTP4A2 LIMCH1 LY6E ISL1 PYGL NCOR2 SPRY2 PLCB4 PHLDB1 MACROD1 SLC24A3 HIP1R CROCCP2 ACTG2 BAHCC1 PDZRN3 MINK1
MECOM ESPL1 PLK1 CBX5 REPIN1 FILIP1L STK25 MSH6 DPYD MYRF USP22 DDR2 SMARCC2 CTSE JCHAIN EIF5A GSDMB LRP8 COL1A2 GAS6 RACGAP1 SPON2 CST3 KLK2 TRIM28
HNRNPR DUSP7 NBEAL2 COLEC12 STON1 SULF1 NELL1 TGFBI PRPF8 MLPH DCAF15 SVIL PGC SUN1 SUGP2 H1-10 CCNF EMILIN1 COL6A3 TRIO TENT4A TMX4 CHN1 NSUN5P1 TGFB1I1
TSC2 ZNF532 CBX6 BAZ2A DMBT1 SIDT2 FAM111A AGAP1 SLC7A8 ADAMTS1 NKTR RPS6KA2 CRYBG3 PWWP3A HNRNPDL VPS51 S100A11 PLA2G2A RPS6KA5 CYBA ZBTB7A SQLE TNK2

Decreased expression (250):
MAP7, CD59, IFI27, HOPX, TUBB2A, SSBP2, CA2, SELENOP, LTF, PPBP, ATP6V1D, BBOX1, SERPINE2, KLF6, HBD, SPINK2, BEX3, S100A8, PTP4A1, CA12, NPR3, ELL2, DNAJA3, SELL, STAT3,
S100A7, CYBRD1, ARG1, TARBP1, SLC27A2, GAPDH, SPINK5, KRT1, PLIN3, PRKCQ, HS2ST1, BTG3, CD52, KRT5, ABLIM1, KRT14, CRABP2, HLA-B, SERPINB5, CD69, KRT6B, ZMAT3, MCOLN1, ZNF91, ZNF277,
SNCA, SPRR1B, RAD23B, MED6, S100A9, CXCL14, ATF3, FCER1A, LYRM4, SLC17A5, AQP3, FMO4, KRT6A, TYRP1, GYPC, LORICRIN, DNAJB9, FABP7, TGFBR3, RPS4Y1, ARID4A, CLDN10, CLEC2B, SAT1, STOM,
KYNU, IFI44L, HLA-F, RIOK3, IFIT1, CXADR, F2R, BEX4, SCGB2A1, PEA15, TNFAIP3, KLK5, KRT17, GNAI1, EMX2, CLDN8, HACD1, ITM2A, EMC3, ADM, LGALSL, MCL1, KLK7, OXA1L, PTPRZ1,
IFIT3, IFIT5, YIPF5, FAM30A, KRT10, SLC2A1, PRDX1, MAGT1, SH3GLB1, CDKN1A, KRT16, DSG1, PRG2, RPP40, RSL1D1, ISG20, MAP1LC3B, ARHGEF3, CCNB1IP1, SKAP2, SCGB2A2, DAZAP2, MS4A1, STX7, BLVRB,
KRT15, ADPRM, HIGD1A, GOLT1B, GSTO1, CALML3, EAPP, CD164, SGPP1, AK4, GPR37, IFITM1, CXCL12, TGFBR2, CLEC2D, B3GNT2, KRT2, EIF3M, STK17A, SNX11, FMO1, CLU, RGCC, AKIRIN1, KRT23,
GMFG, PTHLH, DSP, SGK1, MYO1C, UQCRC2, DKK1, DAD1, COQ10B, SOSTDC1, BCL2A1, TCEAL9, NAB1, MAL, SIAH2, SERPINI1, CCDC6, NOP10, LAPTM5, PDCD10, CNIH1, ERGIC2, DDX21, EAF2, HLA-E,
SLPI, LMO2, MPO, HLA-C, PMAIP1, RFTN1, CXCL10, DNAJC12, RHOH, RCAN1, GNA13, LAPTM4B, TANK, SKP1, MS4A12, SH3BGR, IL6ST, IL18, IDS, CAMK2N1, MEF2C, GABARAPL2, SCRG1, PPP1R15A, OPTN,
CYB5R1, PDE4B, CCR7, STAM, ATG5, GPM6B, CD200, TACC1, LITAF, HBB, B2M, ACOT13, OGFOD1, IFITM3, TNFSF10, RGS1, AVPI1, MEN1, CALML5, HTRA2, PNO1, TUBA1A, LAMP3, CREM, PERP,
PLEKHA1, HCP5, CRK, TTC1, CD27, CERS2, HSP90AA1, GRAMD2B, CD36, SERPINA3, CD34, ABCB1, BAMBI, HERPUD1, COX15, MOCS2, IFI44, TXNL1, CCNC, CDSN, EGR2, CD37, REEP5, ABI1, TNFRSF12A
